Set: CPC001 PC3 24H-tws119-10.0
Species: Homo sapiens
Database: Enrichr library LINCS L1000 Chem Pert
Set type: genes differentially expressed after treatment with a drug or compound
Resource: https://clue.io/

Up-regulated or higher (25):
ADH5 ATAD2 ATP2B2 BCAT2 CASP10 CCND1 CDC45 CDK6 DDX27 EI24 FBXO9 FRZB GTF2E2 KATNA1 KRT4 MMP1 NR0B1 NR0B2 PAF1 PHKB POLD4 SPAG7 UBE2C ZNF148 ZSCAN2

Down-regulated or lower (41):
- ACSBG1 (acyl-CoA synthetase bubblegum family member 1)
- AKT1 (AKT serine/threonine kinase 1)
- AMDHD2 (amidohydrolase domain containing 2)
- ANGPT2 (angiopoietin 2)
- ARHGAP28 (Rho GTPase activating protein 28)
- ARMC9 (armadillo repeat containing 9)
- ATF1 (activating transcription factor 1)
- BCR (BCR activator of RhoGEF and GTPase)
- CDKN2D (cyclin dependent kinase inhibitor 2D)
- CEP72 (centrosomal protein 72)
- CEP85 (centrosomal protein 85)
- DUSP3 (dual specificity phosphatase 3)
- EGFR (epidermal growth factor receptor)
- FKBP1A (FKBP prolyl isomerase 1A)
- GABRG2 (gamma-aminobutyric acid type A receptor subunit gamma2)
- GAPDH (glyceraldehyde-3-phosphate dehydrogenase)
- GPR22 (G protein-coupled receptor 22)
- HEMK1 (HemK methyltransferase 1, mitochondrial release factors N(5)-glutamine)
- HNRNPH3 (heterogeneous nuclear ribonucleoprotein H3)
- IQGAP1 (IQ motif containing GTPase activating protein 1)
- KAT7 (lysine acetyltransferase 7)
- KHDRBS3 (KH RNA binding domain containing, signal transduction associated 3)
- LSR (lipolysis stimulated lipoprotein receptor)
- MAP2K2 (mitogen-activated protein kinase kinase 2)
- MAPKAPK5 (MAPK activated protein kinase 5)
- MEIS3P1 (Meis homeobox 3 pseudogene 1)
- MTERF3 (mitochondrial transcription termination factor 3)
- MTMR7 (myotubularin related protein 7)
- MYL9 (myosin light chain 9)
- NBR1 (NBR1 autophagy cargo receptor)
- NCR3 (natural cytotoxicity triggering receptor 3)
- P4HTM (prolyl 4-hydroxylase, transmembrane)
- PRY (PTPN13 like Y-linked)
- RAB21 (RAB21, member RAS oncogene family)
- RRP12 (ribosomal RNA processing 12 homolog)
- RUVBL1 (RuvB like AAA ATPase 1)
- SLC5A6 (solute carrier family 5 member 6)
- SYPL1 (synaptophysin like 1)
- TM9SF3 (transmembrane 9 superfamily member 3)
- TRAM2 (translocation associated membrane protein 2)
- TRIM2 (tripartite motif containing 2)
